# CPC006 HA1E 24H-tipifarnib-p1-10.0

Organism: Homo sapiens
Source: Enrichr library LINCS L1000 Chem Pert
Set type: genes differentially expressed after treatment with a drug or compound
Resource: https://clue.io/

Up-regulated or higher (35):
- AQP7 (aquaporin 7)
- PLEKHH3 (pleckstrin homology, MyTH4 and FERM domain containing H3)
- RBMS1 (RNA binding motif single stranded interacting protein 1)
- HTR2C (5-hydroxytryptamine receptor 2C)
- SCAMP4 (secretory carrier membrane protein 4)
- CDC42EP4 (CDC42 effector protein 4)
- ALDH7A1 (aldehyde dehydrogenase 7 family member A1)
- OSBPL7 (oxysterol binding protein like 7)
- AMPH (amphiphysin)
- PCDHGA11 (protocadherin gamma subfamily A, 11)
- NPDC1 (neural proliferation, differentiation and control 1)
- ALDOB (aldolase, fructose-bisphosphate B)
- CPOX (coproporphyrinogen oxidase)
- RAB3GAP1 (RAB3 GTPase activating protein catalytic subunit 1)
- CAPRIN1 (cell cycle associated protein 1)
- EID1 (EP300 interacting inhibitor of differentiation 1)
- ALPG (alkaline phosphatase, germ cell)
- SPICE1 (spindle and centriole associated protein 1)
- ZXDB (zinc finger X-linked duplicated B)
- ITGB1BP2 (integrin subunit beta 1 binding protein 2)
- KERA (keratocan)
- CAPNS1 (calpain small subunit 1)
- WASHC3 (WASH complex subunit 3)
- DGAT1 (diacylglycerol O-acyltransferase 1)
- PRDM2 (PR/SET domain 2)
- CYP51A1 (cytochrome P450 family 51 subfamily A member 1)
- TGM3 (transglutaminase 3)
- PPP1R7 (protein phosphatase 1 regulatory subunit 7)
- PLXNB2 (plexin B2)
- CCKBR (cholecystokinin B receptor)
- APBB2 (amyloid beta precursor protein binding family B member 2)
- COL4A3 (collagen type IV alpha 3 chain)
- INO80B (INO80 complex subunit B)
- IGHM (immunoglobulin heavy constant mu)
- IKBKB (inhibitor of nuclear factor kappa B kinase subunit beta)

Down-regulated or lower (33):
- DPT (dermatopontin)
- ATRX (ATRX chromatin remodeler)
- CALCB (calcitonin related polypeptide beta)
- IGFBP2 (insulin like growth factor binding protein 2)
- CRTC1 (CREB regulated transcription coactivator 1)
- CDKN2D (cyclin dependent kinase inhibitor 2D)
- FTSJ1 (FtsJ RNA 2'-O-methyltransferase 1)
- GUF1 (GTP binding elongation factor GUF1)
- IGFBP1 (insulin like growth factor binding protein 1)
- AKAP13 (A-kinase anchoring protein 13)
- ACOX1 (acyl-CoA oxidase 1)
- AKT1 (AKT serine/threonine kinase 1)
- MTCL1 (microtubule crosslinking factor 1)
- CD164 (CD164 molecule)
- CREM (cAMP responsive element modulator)
- ASF1B (anti-silencing function 1B histone chaperone)
- IL17RC (interleukin 17 receptor C)
- ATG3 (autophagy related 3)
- SNHG20 (small nucleolar RNA host gene 20)
- REX1BD (required for excision 1-B domain containing)
- NPEPL1 (aminopeptidase like 1)
- KCTD5 (potassium channel tetramerization domain containing 5)
- XBP1 (X-box binding protein 1)
- GADD45B (growth arrest and DNA damage inducible beta)
- AKT2 (AKT serine/threonine kinase 2)
- FAIM (Fas apoptotic inhibitory molecule)
- LCOR (ligand dependent nuclear receptor corepressor)
- CETN2 (centrin 2)
- ST3GAL5 (ST3 beta-galactoside alpha-2,3-sialyltransferase 5)
- SASH3 (SAM and SH3 domain containing 3)
- TRAPPC3 (trafficking protein particle complex subunit 3)
- REEP4 (receptor accessory protein 4)
- SSBP2 (single stranded DNA binding protein 2)
